NEK2
Homo sapiens, CM4AI KOLF21J CRISPRi Gene Perturbation Atlas, Harmonizome

Up-regulated genes (200):
SPINK6 INO80B LY6G6C TMPRSS11F BSND ACKR5 GOLGA6B RHOXF2B NSMCE4A KHDC3L TBX5 FGFBP1 SERPINB8 IL2RB CLDN34 CLEC18B ZCCHC12 GP1BB BAHCC1 MBOAT4 NPPA RAB36 DDX4 HMX3 DAPL1
TPSB2 NUTM2B PTGER3 SCN2B CPSF4L HMGCLL1 LMX1A ITGAM RPL18 GPR101 PALMD MUC16 CCDC70 QRFP LY6L MYO16 CETP PTPN22 ESR1 TCAF1 HTD2 ADAM2 SCAP MEGF10-DT ALK
VWA5B2 SLC26A1 LRRC3C ONECUT3 GPR20 PRDM13 CCSAP CPA3 SPRYD4 ADH1A SLAMF6 OR5P3 MST1 ODF4 WFDC11 PADI3 RGS9BP AADACL3 SPATA25 MASP1 VCX2 HGD TREH MAB21L2 SPATA31H1
GPR62 PLA1A ERAP2 ST6GALNAC3 SOSTDC1 GOLGA6A VMO1 FAM221B KLHL33 SERPIND1 TUBA8 TCN1 TAX1BP1 CFAP47 ATPSCKMT AWAT2 CCDC197 ALLC CCDC9B CHRFAM7A KLK2 NAA11 TUBB8 FIMP1 NEUROD2
GLOD5 FBXO15 CT55 POF1B GDPD3 FBXO43 SELPLG SH2D1A FAM167A LCP2 DUSP26 NLRP5 PDILT ZBTB21 GLIPR1L2 CTSK EFCC1 MOS NPY2R APOBEC3H WFDC8 THRSP CTXND1 NRAP GOLGA8J
SGPP2 NWD1 PCDHGB3 TOB2 ISLR2 GRP ZNF208 CCN5 OR52N1 SCNN1D SYNE3 PASD1 LRRN4 SRMS NOL4L NKX6-2 ANXA2R SH2D6 GIMAP4 AQP1 OR6A2 PHOX2A SOWAHB WNT8B ADGRE1
FAM171B KLK12 POU5F1 RHOXF2 OR5B12 IL5 DPPA3 RAPSN PVALB RGS22 PRICKLE4 NPIPA3 ZEB2 NYAP2 FEM1A CDCP2 CES4A CELF4 IFITM10 SERPINB2 BATF2 E2F8 ACKR2 AHI1 RFX8
SMIM22 REN SOX18 SELE C5orf46 MAG FUT6 HLX SMYD4 UBXN10 RGS21 EVI2A GAPDHS SPHKAP NCKAP5 AMMECR1 CBX5 PRRG3 SUN3 HSPB6 DNAH8 NOTUM IZUMO1 CGB7 EPX
